Gene list: GSE101239 5 V 2 VALPROIC ACID MOUSE
Species: Mus musculus
Database: Enrichr library RummaGEO DrugPerturbations 2025
Study: GSE101239
Set type: genes differentially expressed after treatment with a drug or compound
Resource: https://rummageo.com/

Up-regulated or higher (37):
- Pltp (phospholipid transfer protein)
- Apold1 (apolipoprotein L domain containing 1)
- Col4a2 (collagen, type IV, alpha 2)
- Garnl3 (GTPase activating RANGAP domain-like 3)
- Fzd6 (frizzled class receptor 6)
- Notum (notum palmitoleoyl-protein carboxylesterase)
- Gcnt2 (glucosaminyl (N-acetyl) transferase 2)
- Acsl1 (acyl-CoA synthetase long-chain family member 1)
- Tacr3 (tachykinin receptor 3)
- Hus1b (HUS1 checkpoint clamp component B)
- Sds (serine dehydratase)
- Rtn4r (reticulon 4 receptor)
- Cp (ceruloplasmin)
- Col4a1 (collagen, type IV, alpha 1)
- Eny2 (ENY2 transcription and export complex 2 subunit)
- Rbm11 (RNA binding motif protein 11)
- Col1a2 (collagen, type I, alpha 2)
- Slc24a2 (solute carrier family 24 (sodium/potassium/calcium exchanger), member 2)
- Tgfbi (transforming growth factor, beta induced)
- Inpp4b (inositol polyphosphate-4-phosphatase, type II)
- Slc19a1 (solute carrier family 19 (folate transporter), member 1)
- Itm2b (integral membrane protein 2B)
- Clcn3 (chloride channel, voltage-sensitive 3)
- Man2b2 (mannosidase 2, alpha B2)
- Fmn1 (formin 1)
- Plxnd1 (plexin D1)
- Lamc3 (laminin gamma 3)
- Col7a1 (collagen, type VII, alpha 1)
- 6430548M08Rik (RIKEN cDNA 6430548M08 gene)
- Filip1 (filamin A interacting protein 1)
- Itih5 (inter-alpha-trypsin inhibitor, heavy chain 5)
- Slc7a1 (solute carrier family 7 (cationic amino acid transporter, y+ system), member 1)
- Igf2 (insulin-like growth factor 2)
- Plac9 (placenta specific 9)
- Itpr3 (inositol 1,4,5-triphosphate receptor 3)
- Chrm5 (cholinergic receptor, muscarinic 5)
- Myct1 (myc target 1)

Down-regulated or lower (123):
Adamts1, Angptl4, Anxa4, Arid1a, Asxl3, Atad2b, Atf4, Bcl2l11, Bhlhe40, Boc, Brd2, Btg2, C2cd3, Calr, Cbx4, Ccp110, Cd320, Cdk12, Cebpd, Celf2, Cenpi, Cep152, Cfap65, Col16a1, Coq10b,
Dcp2, Ddx5, Dio2, Dmtf1, Dusp10, Dusp4, Dynll1, Eepd1, Egr1, Egr2, Eya4, Fbxl22, Fbxo33, Fgd4, Fos, Fosb, Fus, Gcc1, Gmnn, Gramd1a, Gsk3b, Hapstr1, Hdac4, Hic2, Hnrnpm,
Hnrnpu, Hsp90b1, Hspa5, Hyou1, Idi1, Ier2, Insig1, Irf1, Jun, Junb, Kcnmb3, Kdm6b, Kif21a, Kif5b, Klf2, Klf6, Klf7, Lag3, Ldlr, Leng1, Lrrc45, Maff, Maml2, Mex3a, Mknk2,
Mllt3, Mtcl3, Mtss2, Myh7b, Myo1e, Nfatc3, Nfya, Nr4a1, Nr4a3, Nsd2, Otx1, Pdia6, Pds5a, Phf21b, Pogz, Ppp1r10, Ppp1r15a, Ppp1r3c, Prrc2a, Ptbp1, Purg, Rbm28, Rdh5, Rfx2, Zfp36,
Rnf44, Rogdi, Sdf2l1, Sh3bp2, Shcbp1, Skil, Slc10a1, Slc15a4, Sox9, Spc24, Srf, Thbs1, Tiparp, Tle3, Tob1, Trp53inp2, Ubald1, Uhrf2, Zbtb40, Zfp219, Zfp36l1, Zfp703, Zfp827
